Gene list: GSE129465_3_v_2_phf6_mouse
Species: Mus musculus (genes given as human orthologs)
Database: Harmonizome dataset RummaGEO Gene Perturbation Signatures
Description: p6 wt mpp3 strain c57bl/6 bone marrow phf6 wild type age 12 weeks vs p7 phf6 ko mpp2 strain c57bl/6 bone marrow knockout age 12 weeks (RummaGEO, )
Study: GSE129465
Link: https://rummageo.com/term-search?q=GSE129465
Set type: gene perturbation
Association: gene-gene perturbation associations by differential expression of genes across RNA-seq samples from NCBI GEO
Measurement: gene expression by RNA-seq

Increased expression (386):
ABCG4, ABITRAM, ACOT13, ACP1, ADGRL2, ADK, AK6, AMMECR1, ANAPC15, ANK1, ANP32E, AP3M1, APIP, APLF, APLP2, APOE, AQP1, AQP11, ARAP3, AREL1, ARHGAP19, ARLN, ARMC8, ASB17, ASF1B,
ASNS, ATP1B2, ATP5F1E, ATP5IF1, ATP5MC1, ATP5MC3, ATP5ME, ATP5MF, ATP5MG, ATP5MJ, ATP5MK, ATP5PD, ATP5PF, ATP6V0E2, ATP8A1, AURKA, AURKB, B3GLCT, BCAS2, BIRC5, BLVRB, BORA, BSG, BUD31, C1orf210,
CA13, CAB39L, CALM1, CARS1, CASP3, CAVIN1, CAVIN2, CAVIN3, CCDC68, CCNA2, CCNB1, CCNF, CD81, CDC25B, CDC42EP5, CDCA2, CDCA3, CDCA5, CDCA8, CDK1, CDR2, CENPL, CENPN, CENPQ, CENPT,
CENPW, CERCAM, CHCHD1, CHCHD2, CHRNA1, CIMIP2A, CKAP2, CKAP2L, CKS1B, CKS2, CLEC4D, CLIC4, CMC2, CNIH1, COA3, COMMD1, COPS5, COPS6, COPS9, COQ3, COQ7, COX17, COX5B, COX6A1, COX6B1,
COX6C, COX7A2, COX7B, COX7C, CRACD, CRYBB1, CSRP3, CTSE, CYCS, CYTH3, DAPK2, DBF4, DCPH1, DEPDC1B, DERL1, DMAC1, DNAJB11, DNAJC19, DSTN, DUSP19, E2F2, E2F8, EBP, EDF1, EFCAB8,
EIF2S2, EIF4E, ELOF1, EMC4, EMC9, EPDR1, EPOR, ERMAP, EVC2, FASTKD2, FBXL13, FBXO5, FCF1, FECH, FERRY3, FHL1, FKBP11, FKBP1B, FTSJ1, GAMT, GANAB, GID8, GJA1, GMNN, GNB4,
GPR83, GPX4, GRB10, H1-0, H2AZ1, H3C1, HDLBP, HMGB2, HMGB3, HMGCS2, HMMR, HROB, HSPA5, HSPH1, HYLS1, HYPK, ICAM4, IFI30, IGSF23, IL1B, IL33R, IL40, INO80C, ISG20, ITGB6,
ITGB8, KDELR2, KEL, KIF15, KIF2C, KNSTRN, KPNA1, KPNA2, LAMTOR2, LARP1B, LEPROT, LIM2, LIN28B, LSM5, LSM6, MAD2L1, MAGOHB, MANF, MARS1, MC2R, MELK, METTL24, METTL8, MFSD2B, MGLL,
MICOS10, MNS1, MOB1B, MORF4L2, MRPL20, MRPL22, MRPL35, MRPL42, MRPL51, MRPL54, MRPL55, MRPL57, MRPL58, MRPS21, MRPS22, MTCL2, MTNR1B, MYCBP, MYDGF, MYL11, MYLK3, MYO1D, NAA25, NAA38, NADK2,
NARS1, NCAPD3, NDC80, NDUFA11, NDUFA2, NDUFA3, NDUFA5, NDUFA9, NDUFAB1, NDUFB1, NDUFB10, NDUFB3, NDUFB7, NDUFB9, NDUFC1, NDUFS5, NDUFS6, NDUFS7, NDUFV2, NEDD8, NEIL3, NEK2, NMT1, NQO1, NT5C3A,
NTN4, NUCB1, NUF2, NUP35, NUPR1, NUSAP1, NXPE2, OAT, OIP5, OPTN, OR10X1, ORMDL2, OXCT1, OXNAD1, P2RY1, PARM1, PBX3, PDCD4, PDHX, PDLIM1, PIGK, PIR, PKLR, PLK1, PLXNC1,
POLM, POP5, PPA1, PPIB, PRDX1, PRDX3, PRDX4, PROS1, PRSS50, PSMB3, PTPN14, RABGEF1, RACGAP1, RBX1, REC114, REEP2, REPS2, REX1BD, RGS10, RHAG, RHCE, RHOJ, RMDN3, RNF125, RPL36AL,
RPP30, RPS27L, RUMY1, S100A1, SCRN3, SEC11A, SEH1L, SEM1, SGO1, SHANK3, SHCBP1, SKA1, SKA2, SLAMF1, SLC16A1, SLC25A21, SLC38A5, SLC40A1, SLC71A2, SLIRP, SMDT1, SMIM1, SMIM36, SNRNP27, SNRPD1,
SOAT2, SOWAHA, SPC24, SPC25, SPTA1, SRD5A1, SS18L2, SSR2, SSU72, ST3GAL5, STOM, STT3B, STX11, SYNGR2, TACC3, TAF12, TANGO2, TBX2, TEK, TEX30, TGFBR3, TIMM10B, TIMM17A, TIMM17B, TIMM8B,
TMA7, TMEM120A, TMEM190, TMEM258, TMEM88, TNK2, TOM1L1, TOMM7, TOR1AIP2, TPP1, TPX2, TRIB2, TRIM10, TSLP, TSPAN8, TSPO2, TUBA1C, TXN, TXNDC17, UBE2C, UBE2T, UBLCP1, UCHL3, UGCG, UQCC2,
UQCR11, UQCRH, UQCRQ, UXT, VAMP5, VAMP8, VKORC1L1, VPS29, VPS33A, XK, YIF1A

Decreased expression (364):
TET1 CD300A PADI4 LZTS1 ARID4A USP3 ZFHX3 B9D2 FNBP1 LIPT2-AS1 GPR31 KLHL30 BCR NBEAL2 PAOX CBX8 EEIG1 TRAF3IP3 ALOX5AP ZCCHC24 AVPI1 TNIP3 IVNS1ABP AFF3 PNPLA2
CDH15 CPNE5 ARHGAP25 CRLF3 HLA-DMA FADS6 MCTP2 CD247 DNMT3A SLC44A2 RFTN2 PIK3R5 C21orf91 SLAMF8 CLDN4 RASSF2 SH2D5 HOXA7 MSRB3 NHERF2 BCL9L TLE3 TBK1 CNRIP1 FAM229B
METTL26 BICD1 GRAMD1A PEAK1 AIRE BCL9 TBC1D5 TM6SF1 P2RY14 POU2F2 ENKUR EPB41L4B SLC26A11 OSBPL5 RGS19 CTSF C1orf226 NFKBID YPEL1 ABI3 GPR171 H3-3A MYCL CYTH4 KIF17
CXorf58 CNOT8 TNFAIP8 CD244 MN1 TNNT3 DCAF5 LAPTM5 RRAD NCOA7 POU6F1 KRT18 NOTCH1 GGT5 BAZ2B NCF1 RASSF5 FHIP2A MYO1F CHD3 ABR CEP19 RFX8 BBX C3orf52
RNF144A FBXW4 TSC22D1 TIPE2 PHF6 CAMK2A HMGA2 NEURL3 PHF14 ZNF608 BCAS1 CD34 SCGB3A1 BAIAP2 SBSPON TRIM13 SOX4 HOXA5 FKBP7 TMEM108 SESTD1 SH3GL3 INPP5K GPR45 GLIS2
IFT57 ARID5A SNN EYA2 IP6K1 VIPR1 AIM2 SSBP2 SIRT3 TMEM171 PTPRCAP IL1R1 CD33 SLCO3A1 CTXN1 FOXP1 POLI SLC25A27 CCL28 RAMP1 CTR9 EEF2K CBX2 CARNS1 HNF4A
PSTPIP1 RTL5 SEMA3D HAGHL ARHGEF3 EPS8L2 C9orf50 MORC3 CACNB1 RASAL1 ING1 EID1 IL16 CFAP210 GABPB1 FBP1 ATF7IP GM2A LTB LRRFIP1 PPCDC CLEC4G VAMP1 CD300C EPS8
TMEM121 FOXO3 IL17RE DBN1 GATA3 DSCAM AKNA CD27 PTPN18 AK8 CD72 PARP8 PDK1 TPM4 NLRP1 SLC30A4 STXBP4 CORO1A CSRNP1 CD96 MAML3 GRAMD1B DPP4 CHGA NCEH1
ITPR3 MYO3B SPI1 FBXL20 DHRS3 CHN2 CD6 IL21R AS3MT FXYD5 PIK3R1 POMGNT2 WSB1 LSP1 GALNT12 GLTP CABCOCO1 CALCRL MPPE1 ANGPTL7 ABHD15 TRPV2 SLC39A6 EBF4 ZNRF1
IRF2BP2 BKGD ELF1 MARCKSL1 STAT4 EGFL7 SATB1 SPATS1 AKAP10 PNCK ADGRG3 PURG EGLN3 HLA-DOB TECPR1 ZMIZ1 LDHB TLE2 ARHGEF18 NKX2-3 SH3BGRL3 YPEL3 IL12RB1 NCKAP5L OGT
FXYD1 TRAF3IP2 CCDC69 IL12A RASA4 CORIN EMCN TNFRSF1A XPC SLC25A37 MAP4K4 MFAP3 SGSH MMP11 TCN2 VEGFC AK4 ARHGAP27 BOC SLC4A8 SLC16A11 SMIM14 ZNF704 IFNAR1 CSF3R
EPSTI1 CORO7 SDK1 AGPAT2 SLC27A1 FGD2 PRXL2C GPRC5B PITX2 ITGAX LCK PAG1 TCP11L2 CASP8 ABCC3 FUT7 STAMBPL1 RARA MYLIP ATP10A ISLR TAPT1 RSRP1 PECAM1 IL4R
LIMD2 FAM107B MPPED2 RHOH RGS2 TCF7 PIK3IP1 GCNT2 VAV3 VDR ETV6 STAT3 ZC3H6 SPINT1 PCP4L1 GLUL SPRED3 ERG FBXO32 SRCAP AKAP13 JAKMIP1 LATS2 SERPINF1 TGIF1
RFX3 PIWIL4 SESN1 TIA1 TBC1D10C CXXC5 NUDT14 MED13L TESPA1 C5orf34 ARHGAP9 GMFG HAAO ADAM11 PREX1 ADGRD1 TES CORO2A OTULINL SH2B3 CD37 MFNG MEI4 BACE1 REPIN1
RCSD1 FLT3 FAM234A EFCAB7 ARHGAP30 PPP1R18 PYGM PHACTR2 RGL1 MILR1 HSF2BP PTPRE LAT2 MACROH2A1
